Organism: Rattus norvegicus
Source: Enrichr library DrugMatrix
Set type: genes differentially expressed in rat or human cells and tissues after a compound
Resource: https://ntp.niehs.nih.gov/drugmatrix/

Up-regulated or higher (308):
Abra, Acat1, Acta1, Adprhl1, Afg3l2, Ahdc1, Akr1b1, Alas1, Alpk3, Ankrd10, Anxa5, Ap2m1, Ap3m1, Apoo, Araf, Arhgap21, Arhgap44, Arl2bp, Atp5f1a, Atp5mc2, Atp5mf, Atp5pb, Atp5po, Bmpr2, Bola1,
Btbd2, C1h11orf58, C1h19orf81, C1qbp, C20h6orf136, Card19, Carhsp1, Cav1, Ccdc141, Ccdc47, Ccng1, Ccnt2, Cd63, Cdip1, Cdk19, Cdkn2c, Cep85, Cfl1, Chchd3, Chd4, Chd7, Chkb, Chmp5, Ckap5, Clic5,
Cmbl, Cmpk1, Coa5, Copa, Cops9, Coq10a, Coq3, Coq7, Coq9, Cox17, Cox5a, Cox6a2, Cox7b, Cpd, Cpt1b, Cpt2, Cryab, Crym, Cs, Csrp3, Cuta, Cxxc5, Cycs, Dcxr, Ddc,
Ddx6, Dek, Dennd2b, Dlat, Dmac1, Dnajb9, Dsp, Dusp3, Echs1, Ehd1, Etfb, Fabp4, Fbxw5, Fgf9, Fh, Fmc1, Furin, Galnt2, Gclm, Gipc2, Glod5, Gpc1, Gstp1, H1f0, Hadhb,
Hectd1, Hhatl, Hipk2, Hmgb2, Hnrnpm, Homer2, Hsbp1, Hspa5, Hspa8, Hspb6, Hspb7, Hspb8, Hypk, Iars1, Id1, Idh3g, Imp3, Ints13, Ip6k1, Irf2bpl, Isoc2b, Itpa, Ivns1abp, Jade1, Jtb,
Kansl2, Kcnt1, Kdelr1, Kdelr2, Kmt2b, Lamb2, Lamp1, Lamtor1, Ldb3, Ldha, Ldhb, Lix1l, Lrpprc, Lsm12, Ltap1, Lypla1, Mag, Man1c1, Map4k2, Mat2b, Mavs, Mcee, Mdh2, Mef2a, Mfn1,
Micos10, Mif, Mmp15, Mpc1, Mpst, Mrfap1, Mrpl15, Mrpl17, Mrps23, Msl2, Mtus1, Mybpc3, Myh9, Mylk3, Ndrg4, Ndufa10l1, Ndufa3, Ndufa5, Ndufaf8, Ndufb10, Ndufb5, Ndufb7, Ndufb8, Ndufs2, Ndufs6,
Nedd4, Nek7, Nlgn2, Notch1, Nploc4, Npm1, Ntmt1, Nudt4, Obscn, Oxr1, Pcbp4, Pde4b, Pde4dip, Pdk2, Penk, Pfkm, Phldb1, Pkp2, Pln, Plxnb1, Plxnd1, Pmpca, Pnpla2, Poglut3, Popdc2,
Ppp1cc, Ppp1r18, Ppp2r1b, Ppp3ca, Prdx1, Prdx2, Prps1, Psma2, Psma6, Psmb7, Psmc5, Psme1, Ptcd3, Pyroxd2, Qki, Rack1, Ramp2, RBMXRT, Rere, Retreg1, Retsat, RGD1561181, RGD1564906, RGD1565889, Rgs5,
Rheb, Rmi1, Rpl23, Rpl29, Rpl32, Rpl35a, Rps10, Rps17, Rps3a, Rps8, Rtl8a, Scn1b, Sdhb, Sdhd, Sec31a, Selenbp1, Sert1, Sesn1, Sfpq, Sgcb, Siae, Slain2, Slc12a7, Slc25a3, Slc4a1ap,
Slc4a3, Slc6a8, Smad5, Smurf2, Snrpel1, Snx3, Snx33, Sod1, Son, Sox18, Sparc, Sparcl1, Sptbn1, Stmn1, Stt3b, Stx4, Tarbp2, Tbpl1, Tcea3, Tceal9, Tcf4, Tcp1, Tdrd3, Tgoln2, Tle5,
Tln1, Tmed2, Tmed9, Tmem256, Tmem65, Tmem82, Tnnt2, Tns1, Tpm1, Tpt1, Trappc2, Trappc6a, Ttc19, Ttn, Tubb5, Txlnb, Txndc12, Ucp2, Urod, Usp14, Utp3, Vdac2, Vegfb, Vezf1, Vim,
Vps25, Wipf1, Xirp1, Xpo1, Ybx1, Zfp142, Zfp219, Zfx

Down-regulated or lower (291):
Zfp36l1 Ankfy1 Tnip1 Col4a5 Uqcrc2 Mtx2 Zfand6 Plod2 Clpx Dnaja2 Prpsap2 Dpp7 Hrc Ino80c Pitpnb Arhgef7 Rpp14 Hadh Ppp1r3c Rassf1 Irf7 Baat Rnf114 Pacsin2 Mrps35
Eef1g Tubb4b Mfge8 Gda Tmem134 Gdi2 Mgp Cavin2 Sorbs2 Btf3 Psma4 Ndufb11 Kcna2 Lgals3bp Samm50 Col5a1 Mrpl28 Iqsec2 Atp1b1 Acsl1 Arih2 Amhr2 Ece1 Acadl Tmem80
Serf2 Ucp1 Gbe1 Rab11fip5 R3hdm1 Mfap5 Bpgm Pxmp2 Cavin3 Bag3 Gnb1 Mfn2 Mgat3 S100a4 Bgn Pgk1 Tsc22d1 Hprt1 Rpl10a Gpx3 Pdlim3 Mrps7 Papola Tigar Grpel1
Jup Tpm4 Dstn Rps11 Slc25a4 Clu Csde1 Arl8b Rrad Igfbp5 Eln Dst Psmb3 C1h19orf12 Ca3 Cd74 Tfrc Tppp3 Sirt5 Ddit4l Atp5mc1 Cstb Tmem126a Napa Atp6v1c1
Decr1 Arl15 Larp7 Pdk4 Gsta2 Akr1a1 Guk1 Papss1 Spink8 Txn1 Arf4 Tpd52l1 Id3 Ppp2ca Dcn Pccb Khk Mmp14 Luc7l2 Tmem50b Slpi Acaa2 Rbbp7 Nptxr Slc25a36
Sts Uqcrh Acads Pfdn1 Pmp22 Adora3 Fhl1 Pmvk Tprg1l Fundc1 Rsl1d1 Ddx27 Chordc1 Wdr1 Hbs1l Vps51 Ccdc80 Ttc1 Rps20 Uba3 Adsl Nme2 Doc2g Actn2 Rpl6
Cox8b Flna Pklr Lage3 Gja1 Tagln Tpm2 Rnase4 Tsen34 Calm3 Selenop Fbln5 Zeb1 Myh11 Wsb2 Cisd1 LOC120101643 Armc10 Nipsnap1 Hmga2 Col14a1 Rpl10 Dab2ip Arl6ip5 Mrpl10
Rbis Fos Plpp3 Ppp4r3a Pgap6 Lmod2 Glul Cnot7 Sln Snw1 Dusp2 Txnip Acadvl Cib1 Aoc3 Tmem14c Gadd45gip1 Nfib Rtn2 Pcsk6 Rps6 Sh3bgr Tacr1 Psma5 Degs1
Mrpl41 Aldh6a1 Smim7 Ppp2cb Pecr Ehd4 Itm2c Lamtor2 Inhbe Btbd1 Col6a3 Tspan3 Dus1l Tnfrsf12a Atp5f1d Mmp2 Prph Cox14 Sar1b Gga3 Rarres2 Ube2z Mrps5 Depp1 Ibsp
Cd48 Hopx Cidea Fitm2 Ldhal1 Dync1i2 Ivd Fam162a Ptgis Timm10 Use1 Swi5 Acss2 Map4k3 Ldhd Pdk1 Nap1l4 S100a16 Pts Acadm Nit2 Gspt1 Trap1 LOC690109 Prkar2a
Wdr83os Ndufs7 Capn15 Bnip3l Ciao2b Scn4a Pkig Phb2 Trir Tmem176a Fth1 Myl3 Mrpl43 Papolb Bmpr1a Alas2 Ankrd9 Agl Mbd3 Ybx3 Rpl12 Oas1k S100a1 Postn Fbxo9
Dnpep Ywhah Lman1 Selenow Cavin1 Bsg Pgm2 Atp5f1c Cnn1 Tnni3 Isg20l1 Wdr18 Smap2 Snx5 Smad4 Cox19

Set: Alendronic Acid-138 mg/kg in CMC-Rat-Heart-3d
